Organism: Homo sapiens
Source: Enrichr library LINCS L1000 Chem Pert
Set type: genes differentially expressed after treatment with a drug or compound
Resource: https://clue.io/

Up-regulated or higher (91):
- AASS (aminoadipate-semialdehyde synthase)
- ACTL7A (actin like 7A)
- AIF1 (allograft inflammatory factor 1)
- ANGEL2 (angel homolog 2)
- ARHGAP12 (Rho GTPase activating protein 12)
- ARHGAP33 (Rho GTPase activating protein 33)
- AVEN (apoptosis and caspase activation inhibitor)
- C5 (complement C5)
- CAD (carbamoyl-phosphate synthetase 2, aspartate transcarbamylase, and dihydroorotase)
- CAPRIN1 (cell cycle associated protein 1)
- COL4A3 (collagen type IV alpha 3 chain)
- COX7A2 (cytochrome c oxidase subunit 7A2)
- COX7B (cytochrome c oxidase subunit 7B)
- CRCT1 (cysteine rich C-terminal 1)
- CSF3R (colony stimulating factor 3 receptor)
- CUL9 (cullin 9)
- CWH43 (cell wall biogenesis 43 C-terminal homolog)
- CXCR4 (C-X-C motif chemokine receptor 4)
- DICER1 (dicer 1, ribonuclease III)
- DTX2 (deltex E3 ubiquitin ligase 2)
- EML4 (EMAP like 4)
- FASTKD5 (FASTK mitochondrial RNA regulator 5)
- H2BC8 (H2B clustered histone 8)
- HBB (hemoglobin subunit beta)
- HEATR1 (HEAT repeat containing 1)
- HTR5A (5-hydroxytryptamine receptor 5A)
- IDH2 (isocitrate dehydrogenase (NADP(+)) 2)
- IFNA14 (interferon alpha 14)
- IFT74 (intraflagellar transport 74)
- IGHMBP2 (immunoglobulin mu DNA binding protein 2)
- IKBKE (inhibitor of nuclear factor kappa B kinase subunit epsilon)
- IL16 (interleukin 16)
- IL17RC (interleukin 17 receptor C)
- INSL3 (insulin like 3)
- INTS9 (integrator complex subunit 9)
- INVS (inversin)
- KCNQ1 (potassium voltage-gated channel subfamily Q member 1)
- KDM4C (lysine demethylase 4C)
- L1CAM (L1 cell adhesion molecule)
- LGR4 (leucine rich repeat containing G protein-coupled receptor 4)
- LILRA6 (leukocyte immunoglobulin like receptor A6)
- LMF2 (lipase maturation factor 2)
- LRPAP1 (LDL receptor related protein associated protein 1)
- LSM14A (LSM14A mRNA processing body assembly factor)
- MAP2K3 (mitogen-activated protein kinase kinase 3)
- MIIP (migration and invasion inhibitory protein)
- MPP3 (MAGUK p55 scaffold protein 3)
- MRPL15 (mitochondrial ribosomal protein L15)
- NOX1 (NADPH oxidase 1)
- NOX4 (NADPH oxidase 4)
- NPY (neuropeptide Y)
- NQO2 (N-ribosyldihydronicotinamide:quinone dehydrogenase 2)
- NR2E3 (nuclear receptor subfamily 2 group E member 3)
- NR4A2 (nuclear receptor subfamily 4 group A member 2)
- NRIP3 (nuclear receptor interacting protein 3)
- OASL (2'-5'-oligoadenylate synthetase like)
- OGFRL1 (opioid growth factor receptor like 1)
- PDK3 (pyruvate dehydrogenase kinase 3)
- PITPNM1 (phosphatidylinositol transfer protein membrane associated 1)
- POU4F2 (POU class 4 homeobox 2)
- PPIE (peptidylprolyl isomerase E)
- PRPF4 (pre-mRNA splicing tri-snRNP complex factor PRPF4)
- PSMD10 (proteasome 26S subunit, non-ATPase 10)
- PTMA (prothymosin alpha)
- PUS7L (pseudouridine synthase 7 like)
- PYGL (glycogen phosphorylase L)
- QARS
- RAB11FIP2 (RAB11 family interacting protein 2)
- RAB27A (RAB27A, member RAS oncogene family)
- RNF34 (ring finger protein 34)
- SIRT3 (sirtuin 3)
- SLCO5A1 (solute carrier organic anion transporter family member 5A1)
- SYNRG (synergin gamma)
- TBC1D1 (TBC1 domain family member 1)
- TBC1D9B (TBC1 domain family member 9B)
- TBX10 (T-box transcription factor 10)
- TGFBR2 (transforming growth factor beta receptor 2)
- TMED10 (transmembrane p24 trafficking protein 10)
- TRAM2 (translocation associated membrane protein 2)
- VEGFA (vascular endothelial growth factor A)
- WASHC3 (WASH complex subunit 3)
- ZC3H7B (zinc finger CCCH-type containing 7B)
- ZNF10 (zinc finger protein 10)
- ZNF33B (zinc finger protein 33B)
- ZNF783 (zinc finger protein 783)
- ZNF79 (zinc finger protein 79)
- ZNF821 (zinc finger protein 821)
- ZNF83 (zinc finger protein 83)
- ZNHIT2 (zinc finger HIT-type containing 2)
- ZNHIT6 (zinc finger HIT-type containing 6)
- ZSCAN32 (zinc finger and SCAN domain containing 32)

Down-regulated or lower (52):
- ADRB2 (adrenoceptor beta 2)
- AKR1C1 (aldo-keto reductase family 1 member C1)
- ASRGL1 (asparaginase and isoaspartyl peptidase 1)
- ATXN7L1 (ataxin 7 like 1)
- BABAM2 (BRISC and BRCA1 A complex member 2)
- BCL7A (BAF chromatin remodeling complex subunit BCL7A)
- BIRC5 (baculoviral IAP repeat containing 5)
- CAPN1 (calpain 1)
- CBFA2T2 (CBFA2/RUNX1 partner transcriptional co-repressor 2)
- CCDC40 (coiled-coil domain 40 molecular ruler complex subunit)
- CDC45 (cell division cycle 45)
- CDKN1A (cyclin dependent kinase inhibitor 1A)
- CDKN2A (cyclin dependent kinase inhibitor 2A)
- CENPM (centromere protein M)
- CIB2 (calcium and integrin binding family member 2)
- CLEC4M (C-type lectin domain family 4 member M)
- CPNE6 (copine 6)
- CROCC (ciliary rootlet coiled-coil, rootletin)
- DCAF16 (DDB1 and CUL4 associated factor 16)
- DNAJC16 (DnaJ heat shock protein family (Hsp40) member C16)
- DNPH1 (2'-deoxynucleoside 5'-phosphate N-hydrolase 1)
- DPY19L2P2 (DPY19L2 pseudogene 2)
- DRAP1 (DR1 associated protein 1)
- DSG2 (desmoglein 2)
- EGFR (epidermal growth factor receptor)
- EIF4E2 (eukaryotic translation initiation factor 4E family member 2)
- EIF4EBP2 (eukaryotic translation initiation factor 4E binding protein 2)
- ETHE1 (ETHE1 persulfide dioxygenase)
- FAM120A (family with sequence similarity 120 member A)
- FAM234B (family with sequence similarity 234 member B)
- FBXW4P1 (F-box and WD repeat domain containing 4 pseudogene 1)
- FOXJ3 (forkhead box J3)
- GOLGB1 (golgin B1)
- GOLPH3L (golgi phosphoprotein 3 like)
- GPATCH8 (G-patch domain containing 8)
- GTF2IRD1 (GTF2I repeat domain containing 1)
- GYS1 (glycogen synthase 1)
- HBS1L (HBS1 like translational GTPase)
- HCG4 (HLA complex group 4)
- HTRA1 (HtrA serine peptidase 1)
- KDELR2 (KDEL endoplasmic reticulum protein retention receptor 2)
- KNOP1 (lysine rich nucleolar protein 1)
- LINC01565 (long independently transcribed non-coding RNA 1565)
- LPGAT1 (lysophosphatidylglycerol acyltransferase 1)
- LYRM1 (LYR motif containing 1)
- NCAPD2 (non-SMC condensin I complex subunit D2)
- NOP14-AS1 (NOP14 antisense RNA 1)
- OSM (oncostatin M)
- PPIG (peptidylprolyl isomerase G)
- PRDM16 (PR/SET domain 16)
- PVRIG (PVR related immunoglobulin domain containing)
- XPO7 (exportin 7)

Set: CPC006 RKO 6H-tamoxifen citrate-28.3899993896
